Organism: Mus musculus
Source: Enrichr library RummaGEO DrugPerturbations 2025
Set type: genes differentially expressed after treatment with a drug or compound
Resource: https://rummageo.com/

Up-regulated or higher (1655):
Aatf, Abcc1, Abcc4, Abce1, Abcf1, Abhd17c, Abr, Abracl, Abt1, Abtb2, Acbd3, Ccr9, Acod1, Acot9, Acp5, Acsl1, Acsl4, Acsl5, Actb, Actg1, Actn1, Actr3, Acvr1b, Acvr2a, Acy1,
Adam28, Adamts4, Adcy6, Adgrf1, Adgrf3, Adgrg6, Adgrl2, Adm, Adora2a, Adora2b, Adora3, Adra2b, Aebp1, Aebp2, Aen, Aff1, Afg2a, Afg2b, Agfg1, Ago3, Agpat4, Agrn, Agtrap, Ahctf1, Ahnak2,
Aire, Ak2, Ak4, Akap11, Akap5, Akna, Alas1, Aldh1a2, Alg11, Alkbh1, Alpk2, Amer2, Amotl1, Amotl2, Ampd2, Ampd3, Amz2, Ankrd28, Ankrd33b, Ankrd49, Ankrd50, Ano6, Anp32a, Anpep, Anxa1,
Anxa3, Anxa5, Anxa7, Aoah, Ap3m1, Ap4b1, APOBEC3H, Apobr, App, Appl1, Arap1, Arf4, Arg2, Arhgap10, Arhgap23, Arhgap28, Arhgap31, Arhgef2, Arhgef3, Arid5a, Arih2, Ark2n, Arl5c, Arpin, Arv1,
Asap1, Asb6, Asxl1, Atg9a, Atic, Atoh8, Atp10a, Atp11a, Atp1a1, Atp2a2, Atp2b4, Atp5f1a, Atp5f1b, Atp5mk, Atp6v1e1, Atp8b1, Atp9b, Atrip, B4galt5, Bag3, Bag5, Bahcc1, Basp1, Batf, Baz1a,
Bcar1, Bcl10, Bcl2l11, Bcl2l2, Bcl3, Bcl7c, Bclaf3, Bcor, Bend3, Bend6, Bfar, Bhlhe40, Birc2, Blcap, Blzf1, Bmp1, Bms1, Boc, Bop1, Brd2, Brix1, Brpf1, Brpf3, Bsdc1, Btf3,
Btg3, Bud31, Bysl, Bzw2, C1qbp, C5ar1, Ca13, Ca2, Cacna1b, Cacnb3, Cacng8, Calcrl, Calhm6, Calm1, Calu, Camk2d, Camkk2, Caml, Cand1, Capn2, Carmil1, Cav1, Ccdc137, Ccdc25, Ccdc50,
Ccdc63, Ccdc71l, Ccdc8, Ccdc86, Ccdc88b, Ccl24, Ccl5, Ccnd2, Ccnl1, Ccnl2, Ccnt1, Ccr1, Ccrl2, Cct2, Cct3, Cct5, Cct6a, Cct7, Cct8, Cd14, Cd200, Cd207, Cd274, Cd302, Cd38,
Cd40, Cd44, Cd47, Cd82, Cd83, Cd86, Cd8a, Cdc14a, Cdc25a, Cdc42ep2, Cdc42ep4, Cdca4, Cdh5, Cdk17, Cdk5r1, Cdk6, Cdk7, Cdk8, Cdkn1a, Cdv3, Cdyl, Cebpb, Cebpd, Cebpz, Cemip2,
Cfb, Cflar, Cgas, Cggbp1, Cgref1, Ch25h, Champ1, Chchd4, Chd7, Chic2, Chmp4b, Chst11, Chtop, Ciao2b, Ciapin1, Cish, Clcf1, Clcn5, Cldnd1, Clec4d, Clec4e, Clic1, Clic4, Clmp, Cln5,
Clptm1l, Clrn3, Cluh, Cmtr1, Cnbp, Cnn3, Cnot7, Cobll1, Col11a2, Col15a1, Col18a1, Col27a1, Col4a1, Col5a3, Cops5, Cops8, Coq10b, Cox10, Cpne2, Cpsf2, Cr1l, Crem, Cripto, Crispld2, Crtc2,
Csf1, Csf2rb, Csf3, Csnk1a1, Csrnp1, Cst7, Cstf2, Ctdnep1, Ctps1, Ctsc, Ctu1, Cwc22, Cxcl16, Cyfip1, Cyp1b1, Cyth3, Daam1, Dcaf13, Dcbld2, Dcp1a, Dcun1d3, Dcun1d5, Ddit4, Ddx1, Ddx18,
Ddx21, Ddx23, Ddx24, Ddx27, Ddx28, Ddx49, Ddx51, Ddx54, Ddx56, Dennd4b, Denr, Dgka, Diaph1, Dimt1, Dis3, Dkc1, Dlst, Dmkn, Dnah2, Dnaja1, Dnaja2, Dnaja3, Dnajb2, Dnajb6, Dnajc1,
Dnajc11, Dnajc2, Dnajc21, Dnm1l, Dnmt3l, Dnttip2, Dock10, Dot1l, Dpf2, Dph2, Dph5, Dram1, Dtwd1, Dtx2, Dus2, Dusp1, Dusp16, Dusp2, Dusp5, Dvl1, Dynlt5, Dyrk2, E2f4, E2f5, Eaf1,
Ebi3, Ebna1bp2, Edn1, Ednrb, Eed, Eef1e1, Eef1g, Efhd2, Efl1, Efna2, Egfr, Egr2, Ehd1, Eid3, Eif1ax, Eif2b3, Eif2s1, Eif2s2, Eif3b, Eif3d, Eif3g, Eif3j1, Eif4a1, Eif4a3, Eif4e,
Eif4e2, Eif4g1, Eif4g2, Eif5a, Eif6, Elac2, Elavl1, Ell2, Eloc, Elp5, Emc6, Emd, Emilin2, Eml4, Entr1, Epb41l2, Epgn, Epop, Eprs1, Ergic1, Erh, Ero1a, Errfi1, Esd, Esf1,
Etf1, Etnk2, Ets1, Ets2, Etv3, Etv6, Eva1b, Evi5l, Exoc3l4, Exosc1, Exosc2, Exosc3, Exosc9, Ext1, Extl3, Ezr, F10, F11r, Fabp3, Fabp4, Fabp7, Fam133b, Fam20c, Fam222b, Fam241a,
Fam98b, Fas, Fastkd2, Fat2, Fbl, Fbrs, Fbxl5, Fbxw11, Fcf1, Fcrlb, Fgr, Fignl2, Filip1l, Fip1l1, Fjx1, Fkbp1a, Flna, Flnb, Flrt3, Flt1, Flvcr2, Fmnl2, Fnbp1l, Fosl1, Fosl2,
Foxk2, Foxp1, Foxp4, Fpgs, Fpr2, Frmd6, Fscn1, Fst, Fth1, Ftsj3, Furin, Fus, Fzd1, Fzd7, G3bp1, Gabpb1, Gadd45b, Gar1, Garem2, Gata2, Gca, Gch1, Gcnt2, Gemin5, Gfi1,
Gfpt2, Ginm1, Git1, Gja1, Gjc3, Glipr2, Glrx, Cycs, Gmnn, Gmppb, Gmps, Gna13, Gnb1, Gng4, Gnl1, Gnl2, Gnl3, Golt1b, Gorasp2, Gosr2, Gpat4, Gpatch4, Gpbp1, Gpd2, Gpr132,
Gpr18, Gpr25, Gpr35, Gpr4, Gpr68, Gpr84, Gpr85, Gramd1a, Gramd2b, Grhl1, Grk3, Grwd1, Gsap, Gspt1, Gstcd, Gtf2b, Gtf2e1, Gtf2f1, Gtf2f2, Gtf2h5, Gtpbp4, H3-3B, Has1, Havcr2, Hbegf,
Hc, Hcar2, Hck, Hcls1, Hcn4, Hdac1, Hdgf, Heatr1, Heatr3, Heatr6, Heatr9, Hdc, Helz2, Hgs, Hibadh, Hif1a, Hilpda, Hipk1, Hivep1, Hivep2, Hivep3, Hk2, Hmga1, Hmgxb3, Hnrnpa1,
Hnrnpab, Hnrnpc, Hnrnpd, Hnrnpll, Cpd, Hoxc4, Hr, Hsbp1l1, Hsd17b12, Hsf2, Hsp90aa1, Hsp90ab1, Hspa4, Hspa5, Hspa8, Hspa9, Hspd1, Htra1, Iars1, Ibtk, Icam1, Icosl, Id1, Id2, Idh3a,
Ido2, Ier2, Ier3, Ier5, Ifitm10, Ifnar1, Ifnar2, Ifnb1, Ifngr2, Ifrd1, Ifrd2, Ift57, Igf2bp2, Igf2r, Igsf11, Igsf6, Igsf8, Ikbkb, Ikbke, Ikzf1, Il10, Il12a, Il12b, Il15, Il15ra,
Il17ra, Il17rd, Il19, Il1a, Il1b, Il1r1, Il1rl2, Il1rn, Il20rb, Il27, Il2ra, Il2rg, Il33, Il34, Il36g, Il4ra, Il6, Impdh1, Inava, Inf2, Inhba, Ints15, Ints5, Ipo4, Ipo5,
Irak2, Irak3, Irf1, Irf2bpl, Irf4, Irgq, Irs2, Isg20l2, Ist1, Isy1, Itga5, Itgal, Itgav, Itpkb, Itpkc, Jag1, Jagn1, Jak2, Jarid2, Jdp2, Jmjd6, Junb, Kansl2, Kars1, Katna1,
Kcmf1, Kcna3, Kcnh4, Elk3, Kcnn4, Kctd12, Kctd3, Kctd5, Kdelr2, Kdm4a, Kdm6b, Klf16, Klf5, Klf7, Klhl2, Klhl25, Klk9, Kmt2b, Kmt5a, Kpna3, Kremen1, Kri1, Kti12, Ktn1, Lacc1,
Lad1, Lama5, Lamc1, Lancl2, Larp1, Larp1b, Larp4b, Las1l, Lcn2, Lcp2, Dld, Ldlr, Leng1, Leo1, Limd1, Llph, Lmna, Lmo4, Lox, Loxl4, Lpar1, Lrch1, Lrp10, Lrp12, Lrrc25,
Lrrc41, Lrrc47, Lrrc59, Lrrc63, Lrrc75a, Lrrc8b, Lrrc8c, Lrrfip1, Lrrfip2, Lsg1, Lsm12, Lsmem2, Ltbp3, Ltv1, Ly75, Lyar, Lyn, Lzic, Lztfl1, M6pr, Mab21l3, Maff, Magohb, Maip1, Mak16,
Malt1, Mamld1, Map1b, Map2k1, Map2k3, Map2k4, Map3k6, Map3k8, Gck, Map4k4, Mapk11, Mapk1ip1l, Mapk6, Mapk9, Mapkapk2, Mapkapk3, Mapkapk5, Mapkbp1, Marcks, Marcksl1, Mark2, Mark4, Mat2a, Mcfd2, Mcoln2,
Mdm2, Mdn1, Med10, Med21, Med29, Med8, Mefv, Megf10, Metap1, Mettl1, Mettl16, METTL2A, Mettl6, Mex3c, Mfhas1, Mgat4a, Micall1, Midn, Mindy3, Mix23, Mllt6, Mmadhc, Mmp10, Mmp12, Mmp13,
Mmp14, Mmp25, Mnmip1, Mob3b, Mocs1, MORC2, Morf4l2, Mpg, Mphosph10, Mphosph6, Mpp7, Mreg, Mrgbp, Mrm3, Mrpl15, Mrpl3, Mrpl32, Mrpl39, Mrpl50, Mrpl52, Mrps18b, Mrps2, Mrps22, Mrto4, Msantd3,
Msn, Msr1, Mtap, Mtdh, Mtf1, Mtmr14, Mtmr6, Mtmr7, Mtnr1b, Mtpap, Mtrex, Mul1, Mvp, Myadm, Mybbp1a, Mybpc3, Mycbp2, Mycl, Myd88, Myh9, Myl4, Mylk2, Myo10, Myo19, Myo1g,
N4bp1, Naa15, Naa25, Nacc1, Nap1l4, Ncf4, Nck1, Nckap1l, Ncoa5, Ndel1, Ndufaf4, Ndufb1, Nectin2, Nectin3, Nek6, Nexmif, Nfat5, Nfe2l1, Nfil3, Nfkb1, Nfkb2, Nfkbia, Nfkbib, Nfkbid, Nfkbie,
Nfkbiz, Nfyb, Ngdn, Nherf1, Nhp2, Niban2, Nifk, Ninj1, Nip7, Nkrf, Nle1, Nlrp3, Nlrp6, Nmd3, Noa1, Noazfp, Nob1, Noc3l, Noc4l, Noct, Nod2, Nol10, Nol11, Nol12, Myc,
Nol8, Nol9, Nolc1, Nom1, Nop14, Nop16, Nop2, Nop56, Nop58, Nos2, Notch1, Nox1, Nploc4, Npm3, Nr3c1, Nr4a3, Sf1, Nrbf2, Nrg4, Nrip1, Nrp2, Nsfl1c, Nsun2, Nsun5, Nt5c1a,
Nt5e, Nucleolin, Nudcd1, Nudt17, Nufip1, Nup188, Nup54, Nupr1, Nus1, Nxf1, Nyap1, Oaf, Ocln, Ocstamp, Odc1, Olr1, Opa3, Optn, Id3, Orai2, Orm1, Osgin2, Osmr, Otud5, Otud7b,
P2ry2, P2ry6, Pa2g4, Pabpc1, Pabpc4, Paf1, Pak1ip1, Pak4, Pakap, Pals2, Parl, Parp14, Parvb, Patl1, Pcbp1, Pcdh7, Pcgf3, Pcgf5, Pcid2, Pcnx1, Pdcd11, Pdcd6, Pde12, Pde4b, Pde8a,
Pdgfa, Pdgfb, Pdgfrb, Pdpn, Pdss1, Pdxdc1, Peg10, Peli1, Pelo, Pfdn4, Pfkfb3, Pfkl, Pfkp, Pgam5, Pgs1, Phb2, Phf21b, Phlda1, Phldb1, Phrf1, Pi4k2b, Picalm, Pik3r5, Pik3r6, Pim1,
Pim3, Pinx1, Pip5k1a, Piwil2, Pknox1, Pla2g4a, Plagl2, Plaur, Plcb3, Plcl2, Plec, Plek, Plekha3, Plekhf1, Plet1, Plk3, Plpp3, Pls3, Plxnd1, Pmepa1, Pmpca, Pnkd, Pno1, Pnrc1, Podxl,
Pofut2, Pogk, Poldip3, Polr1a, Polr1b, Polr1e, Polr1f, Polr1g, Polr2c, Polr2d, Polr3d, Polr3e, Pomgnt1, Pop1, Pop4, Pop7, Ppa1, Ppan, Ppfibp1, Ppid, Ppif, Ppig, Ppme1, Ppp1r10, Ppp1r11,
Ppp1r12b, Ppp1r14b, Ppp1r15b, Ppp1r18, Ppp1r9b, Ppp2ca, Ppp2r1b, Ppp2r2a, Ppp2r2d, Ppp3cc, Ppp4r1, Ppp4r2, Pprc1, Prag1, Prdm1, Prdm4, Prdx5, Prelid3b, Prep, Prickle1, Prkab2, Prkar2b, Prkrip1, Prmt1, Prmt5,
Prmt6, Procr, Prpf31, Prpf38a, Prr13, Prr5, Prr5l, Prr7, Psd, Psd4, Psma2, Psma3, Psma4, Psma6, Psmb6, Psmb7, Psmc6, Psmd10, Psmd11, Psmd14, Psmd6, Psmd7, Psme2, Psme3, Psme3ip1,
Pspc1, Pstpip2, Ptafr, Ptbp1, Ptcd3, Ptch1, Ptger2, Ptger4, Ptges, Ptges3, Pgf, Ptgs2, Ptp4a1, Ptpmt1, Ptpn11, Ptpn12, Ptpn2, Ptpn23, Ptpre, Ptprf, Ptprj, Ptpru, Ptx3, Pum3, Pus1,
Pus7, Pwp1, Pwp2, Pxdc1, Pxn, Qsox2, Qtrt1, Qtrt2, R3hcc1l, Rab11fip1, Rab11fip4, Rab12, Rab20, Rab32, Rab8b, Rabgef1, Rabggtb, Rac3, Rad23b, Rai14, Rala, Ralb, Ralgapa2, Ramp3, Rap1b,
Rap2c, Rapgef1, Rapgef2, Raph1, Rars1, Rasa2, Rasgrp1, Rasip1, Rasl10b, Rasl11a, Raver1, Rbbp8, Rbis, Rbm12, Rbm14, Rbm15b, Rbm17, Rbm22, Rbm4, Rbm7, Rbm8a, Rbpj, Rbpms, Rcan1, Rcn1, Rcl1,
Rcor2, Rdh10, Rdh13, Rel, Rela, Relb, Relch, Reps1, Rest, Rexo4, Rffl, Rfx5, Rgcc, Rgl1, Rgs9, Rhbdf1, Rhbdf2, Rheb, Rhob, Rhog, Rhou, Rin3, Riok1, Riok3, Riox2,
Ripk2, Rlf, Rmdn3, Rnd1, Rnf125, Rnf14, Zfp36, Rnf149, Rnf182, Rnf186, Rnf19b, Rnf4, Rnf8, Rnps1, Rpf2, Rpl12, Rpl24, Rpl4, Rpl7l1, Rpp38, Rpp40, Rras2, Rrn3, Rrp12, Rrp15,
Rrp1b, Rrp7a, Rrp8, Rrp9, Rrs1, Rsl1d1, Rsl24d1, Rspry1, Rtcb, Rtf2, Ruvbl1, Rwdd4a, Rybp, S100a10, Sac3d1, Sack1g, Samd4b, Sar1a, Sar1b, Sav1, Sbds, Sbno2, Scap, Scin, Scn1b,
Sdad1, Sdc1, Sdc4, Sde2, Sec22b, Sec23b, Sec23ip, Sec24b, Sec61g, Seh1l, Sele, Selp, Sema3c, Sema4a, Sema4c, Sema4d, Senp6, Sepsecs, Septin11, Septin5, Serbp1, Serpinb2, Serpine1, Sertad1, Sertad2,
Sestd1, Set, Sf3a1, Sf3a3, Sf3b3, Sf3b6, Sfpq, Sgms1, Sgms2, Sh2b2, Sh2d4a, Sh3bgrl2, Sh3bp4, Sh3gl1, Sh3pxd2b, Shbg, Shh, Shisa3, Shq1, Sik3, Simc1, Sipa1l2, Six1, Skil, Slamf1,
Slc11a2, Slc12a4, Slc13a3, Slc15a3, Slc16a10, Slc16a3, Dda1, Slc25a17, Slc25a25, Slc25a32, Slc25a37, Slc2a1, Slc2a6, Slc30a4, Slc30a6, Slc31a2, Slc35d1, Slc39a14, Slc40a1, Slc41a2, Slc44a1, Slc49a3, Slc49a4, Slc4a2, Slc4a7,
Slc6a4, Slc7a11, Slc7a1, Slc7a2, Slc7a6, Slc7a7, Slc7a8, Slco3a1, Sltm, Slx4ip, Slx9, Smarce1, Smg8, Smim3, Smim36, Smndc1, Smu1, Smurf1, Smyd5, Snai1, Snapc1, Snapc2, Snn, Snrnp35, Snrnp40, Snrpa1,
Snrpd1, Snrpd2, Snrpd3, Sntb2, Snu13, Snx10, Snx18, Snx20, Socs1, Socs2, Socs3, Sod2, Sox9, Spaca6, Spata13, Specc1, Spen, Sphk1, Spi1, Spint2, Spire1, Spred1, Spred2, Spry2, Spryd7,
Spsb1, Sqle, Sqstm1, Sra1, Src, Srebf2, Srf, Srfbp1, Srgn, Srm, Srp68, Srp72, Srpra, Srrm2, Srsf3, Srsf6, Srsf7, Srxn1, Sstr2, Ssx2ip, St3gal1, St6galnac4, St7, Stard7, Stat3,
Stat5a, Stau1, Steap1, Steap4, Stim2, Stip1, Stk32b, Stk40, Strap, Strip1, Strn4, Stt3a, Stx11, Stx6, Supt6, Supv3l1, Surf4, Surf6, Susd6, Syk, Syncrip, Synpo2, Syt6, Syt7, Tab2,
Taf15, Taf1a, Taf1d, Taf4b, Taf7, Tagln2, Tank, Tapt1, Tarm1, Tars1, Tasor2, Tax1bp1, Tbc1d1, Tbk1, Tbrg4, Tbx10, Tcerg1, Tcp1, Tdg, Tes, Tet2, Tex10, Tfec, Tfg, Tfrc,
Tgfbi, Tgm2, Thbs1, Thbs4, Themis, Thumpd1, Tigar, Timm10, Timm17a, Timm9, Timp1, Tiparp, Tjap1, Tjp2, Tlcd4, Tle3, Tlnrd1, Tlr1, Tlr2, Tm2d1, Tm4sf1, Tm9sf4, Tma16, Tmbim1, Tmeff1,
Tmem11, Tmem128, Tmem132a, Tmem132e, Tmem167, Tmem185b, Tmem200b, Tmem243, Tmem248, Tmem26, Tmem39a, Tmem63b, Tmem70, Tmigd1, Tnc, Tnf, Tnfaip2, Tnfaip3, Tnfaip6, Tnfrsf11a, Tnfrsf1a, Tnfrsf1b, Tnfrsf8, Tnfrsf9, Tnfsf14,
Tnfsf4, Tnfsf9, Tnip1, Tnip2, Tnip3, Tnn, Tomm20, Tomm70a, Top1, Tor1b, Lcp1, Tpbg, Tpgs2, Tpm3, Tpm4, Tra2b, Traf1, Traf2, Traf3, Traf3ip2, Traf5, Traf6, Trex1, Trib1, Tril,
Trim13, Trim21, Trim26, Trim27, Trim36, Trip10, Trmt10c, Trmt44, Trmt5, Trmt6, Trmt61a, Trp53, Trp53rkb, Trps1, Tshz1, Tspan3, Tsr1, Tsr2, Ttc19, Ttc39b, Ttn, Ttpal, Tubb6, Tut1, Txn1,
Txndc9, Txnl1, Txnrd1, U2af1, Uap1, Uba1, Ubash3b, Ube2a, Ube2e2, Ube2f, Ube2i, Ube2j1, Ube2j2, Ube2k, Ube2n, Ube2z, Ubl4a, Ubtd2, Ubxn2a, Ubxn4, Uck2, Ufm1, Ugcg, Upp1, Uqcrfs1,
Urb1, Urb2, Usp10, Usp12, Usp14, Usp16, Usp27x, Usp36, Usp42, Usp43, Uspl1, Ust, Utp11, Utp15, Utp18, Utp20, Utp4, Utp6, Vapa, Vash1, Vasp, Vav3, Vcam1, Vcan, Vcf1,
Vcl, Vdac3, Vegfc, Vezf1, Vgf, Vim, Vkorc1l1, Vps13d, Vps37a, Vps37c, Vta1, Wdr1, Wdr36, Wdr4, Wdr43, Wdr46, Wdr48, Wdr59, Wdr74, Wdr75, Wdr77, Wiz, Wsb2, Wtap, Xpo5,
Ybx3, Yju2, Yrdc, Ythdf1, Ythdf2, Ywhae, Ywhag, Ywhaz, Zbtb18, Zbtb21, Zbtb32, Zbtb46, Zc3h12a, Zc3h12c, Zc3h15, Zc3h7a, Zc3hav1, Zcchc2, Zcchc4, Zcrb1, Zdhhc13, Zdhhc18, Zdhhc2, Zdhhc21, Zdhhc5,
Zdhhc6, Zeb1, Zfand3, Zfp1, Zfp146, Zfp263, Zfp281, Zfp366, Zfp451, Zfp462, Zfp593, Zfp598, Zfp697, Zfp827, Zfta, Zglp1, Zhx2, Zkscan6, Zmynd15, Zmynd19, ZNF438, ZNF558, ZNG1A, Znhit6, Znrf1,
Znrf3, Zswim4, Zswim7

Down-regulated or lower (1255):
Kiz, Tmem190, Mtmr4, Adamts10, Ankrd55, Gna15, Cpb1, Lpxn, Wdr19, Tbc1d14, Myo18a, Map3k12, Vps26b, Spats2, Tbl1xr1, Ppfia4, Pou6f1, Rab3a, Hspa4l, Mkrn2, Dlg3, Proser3, Gpr176, Rfc1, Ift88,
Pgap6, Cdk2, Ypel5, Fkbp15, Arhgap39, Spata7, Foxo3, Ctc1, Rxra, Tnnc1, Klhl24, Il16, Ccdc163, Nipal3, Ift46, Dact3, B3galnt1, Atosa, Tmem218, Armc10, Phaf1, Orai3, Plekhg3, Npas4, Rusc1,
Cfap418, Myadml2, Pik3r2, Unc13d, Rere, Spice1, Tada2a, Fbxw10, Fcsk, Pnpo, Msh2, Cilk1, Tbc1d24, Atf7ip, Thumpd2, Ephb6, Setx, Trim68, Ddi2, Smg6, Pias3, Gcdh, Acadm, Sfi1, Ganc,
Rasa3, Maf1, Kctd7, Tmco1, Fbxl8, Map3k9, Rassf3, Slc37a2, Bltp2, Abcg1, Dmac2, Pcgf1, Cep89, Mzf1, Nqo2, Polk, Tbc1d4, Fam222a, P2rx4, Golm1, Tob1, Dennd2c, Bub1b, Bpgm, Recql,
Snrk, ZNF444, Plcg1, Esco2, Adrb1, Tmem156, Lpar6, Dipk2a, Arrb1, Pxmp4, Ppip5k1, Scarb2, Fgfbp3, Ralgps2, Adi1, Plekhm2, ZNF184, Fam168a, Tmem220, Inpp5k, Snx30, Fkbp1b, Stx2, Mansc4, Mdp1,
Patz1, Setmar, Inpp1, Brca2, Fgd3, Ap1b1, Pgcka1, Sap25, Lrch4, Ptpn18, Sephs2, Cds2, Syt11, Klhl6, Dand5, Stk38, Pdcd4, Pkib, Fam98c, Map3k11, Msrb2, Csk, Thsd1, Pla2g15, Lcmt1, Ogfod2,
Hdac8, Igfbp4, Pacc1, Primpol, Nhsl2, Gna12, Fam89b, Clec1a, Gga2, Odad3, Fads6, Cd79b, Tjp3, Ldb1, Nt5dc2, Mknk2, Bcl7a, Lrrc56, Pram1, Plekhh2, Arrdc2, Fam111a, Dhrs3, Mical1, Itprip,
Tusc1, Fer1l5, Itgb5, Cimip3, Hmbox1, Cdk19, Uri1, Dcph1, Tctn1, Mib2, Cby1, Akap8l, Rmnd1, Fam234a, Alg10, Kctd2, Rhbdl1, Ppp1r21, Anks1, Eid1, Dgkg, S1pr2, Foxo4, Ccdc77, Atp6v1g2,
Zmynd8, Pxylp1, Cdc25b, Gstz1, Abhd14b, Dcaf11, Bphl, Mtmr3, Natd1, Kmt5c, Oma1, Cpne1, Ube4b, Pomt1, Pcmtd2, Aatk, Fam53b, Klhl21, Zmym3, Mocos, Jade1, Wdr41, Vps9d1, Chst12, Klhl22,
Ferry3, Phactr2, Pwwp3a, Ccp110, Slc25a45, Pnpla6, Pomt2, Ago4, Rgl2, Dbndd2, Haus8, Sirpa, Irf2bp2, Sirt3, Pip4p2, Eogt, Rhod, Zfp652, Drosha, Pnpla7, Fnip2, Izumo4, Insr, Rab40c, Rgs3,
Fam13a, Ccdc28b, Gpd1l, Map3k1, Slc46a3, Snx24, Atp13a2, Ocel1, Rnasel, Arhgef18, Guf1, Pkn1, Pak1, Bmf, Dnmt3a, Bambi, Ulk1, Dclre1c, Arvcf, Prune1, Ascc1, Sipa1, Poli, Cd99l2, Mms22l, Casp3,
Sec16b, Gapt, Napepld, Decr2, Pygb, Rasal3, Rnf223, Lratd2, Atg14, Usp2, E2f6, Zfp90, Fbxl20, Spsb2, Acp6, Rchy1, Etfdh, Fam3a, Dusp3, Exoc6, Adam33, Btbd8, Phf7, Arl11, ZNF248,
Galnt10, Etaa1, Phka2, Cbx8, Msl3, Ttc21b, Acvr2b, Ccdc61, Marchf8, Dhcr7, Sox4, Lztr1, Nlk, Limk2, Elmod3, D2hgdh, Gpr160, Pkig, RABL2B, Lyl1, Vps39, E2f1, Cenpo, Speg, Pip4p1,
Oxnad1, Map3k4, Arhgap9, Tfeb, 2900026A02Rik, Cxcr4, Tle6, Spg11, Gmip, Tgfbrap1, Scamp5, Plscr4, Bcl11b, Lrp5, Acox3, Ttll1, Rapgef6, Slc25a35, Ccdc181, Gmnn, Arrdc3, Bbs4, Mbd4, Setd7, Osbpl2,
Zfr2, Tatdn3, Abhd15, Cnksr3, Scarb1, Rhobtb2, Nsmce4a, Mettl8, Plxdc1, Pcyt2, Rwdd2a, Atad2, Napb, Casp2, Slc12a9, Rbms2, Agl, Habp4, Kcne3, Rnase4, Zfp704, Cers5, Dync2i1, Zfp467, Wdr81,
Dnajc28, Raf1, Tesk2, Dennd4c, Rgs18, Hpse, Sec14l1, Trmt2b, Rbm44, Tbccd1, Ehmt2, Cryzl1, Nfic, Stard8, Fbxo4, Atp6v1b2, Engase, Agbl5, Tmem129, Ctns, Casp9, LTO1, Eif2d, Btbd2, Gab3,
Atraid, Pdlim2, Dele1, Prkch, Ivd, Zfp414, Dnmt1, Txndc16, Cbfa2t3, Msh3, Pgbd5, Epb41l1, Gatc, Tedc2, Tmem126b, Mink1, Pank1, Gne, Tab1, Tifab, Zhx3, Cerkl, Paqr4, Apobec1, Cited2,
Crebrf, Ssh3, Zkscan14, Dip2a, Prkaca, Zmat3, Tut4, Vps33a, Ptpn6, Ip6k1, Ankrd13d, Cdan1, Samd1, Nbr1, Asrgl1, Tmem140, Nfam1, Pip4k2c, Rogdi, Cep131, Tiam2, Dbp, Pask, Mroh6, Trpv4,
Smpd2, Cars2, Tpra1, Tnfaip8l2, Aagab, Mertk, Hdac10, Uvrag, Epb41, Pik3ip1, Accs, Gemin8, Tmcc3, Map1lc3b, Slc16a5, C2cd3, Klc4, ZNF362, Ccdc85b, Mphosph9, Ppp1r13b, Rap1gap, P2rx7, Ctnnbip1, Sh2d3c,
Dynll2, Gins3, Tchh, Fads1, Man1c1, Ski, Abcd4, Vash2, Foxred2, Gtf2ird1, Lhfpl2, Def6, Cracr2b, Mlph, Nectin4, Pparg, Ccng1, Fgf11, Chd3, Arhgef7, Pcdha6, Bbc3, Lrwd1, Cul7, Hes7,
Dna2, Txnl4b, C2cd5, Nrros, Bivm, Pms1, Cblb, Ddb2, Plekho1, Wdr11, Hectd4, Dctn5, KIAA1217, Cln8, Fbxo9, Gtf2i, Ric8b, Adap1, Vps26c, Pde4a, Bicra, Abhd4, Nemp2, Matk, Mindy4,
Arhgap27, Fbxo31, Pcyox1l, Slc17a5, Abtb1, Pctp, Ubald2, Tmem144, Nynrin, Ankrd46, Mllt3, Ttll7, Sbk1, Actn2, Trim65, Dvl2, Cul9, Arhgap12, Trappc12, Ppp1r12c, Zfhx3, Myo1f, Zbtb42, Kank3, Kcnb1,
Senp7, Tmem38a, Osgepl1, Bco2, Cnnm4, Mr1, Lrrk1, Sesn1, Padi2, Slc66a3, Ift172, Kif13b, Thap3, Plxnb2, Taok3, ZNF782, Slc26a11, Zfp93, Tor4a, Wdr45, Cdhr3, Rnf144b, Arrdc1, Nlrp10, Kifc2,
Lpar5, Dcps, Rmnd5b, Coa6, Mettl17, Tbx6, Prune2, Eepd1, Ercc5, Zfyve28, Pithd1, Sec22c, Grap2, Card11, Rfx1, Tsc22d1, Msh6, Prmt9, Dars2, Zfp579, Fndc10, Fam110b, Nicn1, Traf3ip3, Stx16,
Zbtb7b, Ucn, Gcnt1, Xxylt1, Rragc, Nlgn2, Tlr8, Zfand2a, Ankmy2, Lpin1, Mtrfr, Fhip1b, Col4a5, Rgs14, Cfap68, Mettl27, Kif5c, Samhd1, Slc43a2, Slc25a42, Itsn1, Rnf166, Maz, Pck2, Cerk,
Slc10a7, Klf4, Nudt6, Frs3, Slc12a6, Tns1, Gypc, Fbxo10, Adrb2, Klhl33, Txnip, Rgs2, Saxo6, Smyd4, Tmem131l, Pigh, Arhgap17, Lrsam1, Ogfrl1, Coasy, Cbx3, Lmbr1, ZNF791, Trp53inp1, Zbtb16,
Slc38a12, Hsdl1, Tbc1d31, Sorbs3, Tpgs1, Gpr162, Mid1ip1, Was, Slc29a3, Spmip4, Slc37a3, KIAA0586, Aplf, Zbtb14, Zfp512b, Bin2, Ccdc92b, Zfp36l2, Rab43, Ppm1h, Nat9, Pwwp2b, Cbx6, Acap3, Mkrn1,
Pmm1, Gdpd5, Crocc, Pdp1, Rtl6, Ap5s1, Slc45a4, Umad1, XNDC1N, Ipo8, Emc8, Gigyf1, Setdb1, Fbxo24, Snx21, Mfsd11, Tmem106a, Dcaf8, Fbxo32, Mlst8, Fxyd1, Nmrk1, Cep250, Dpy19l1, Nelfcd,
Palm, Coq8a, Helb, Pard6a, Cnpy3, Ttyh3, Nsmaf, Sesn2, Dhrs7, Tmem273, Cipc, Tmub2, DYNLT2, Mns1, Fan1, Mterf2, Pacs2, Rab7b, Cpped1, Dop1b, Gyg1, Slc22a23, Frat1, Ubn1, Fut7,
Prkd2, Hscb, Gpr146, Pfkfb4, Megf8, Tcp11l2, Iffo2, Prox2, Tns4, Nsun4, Cntrob, Mlh3, Cdpf1, Gba2, Dedd2, Surf1, Hip1, Acads, Hhex, Inpp5d, B3gnt8, Ncapg2, Letmd1, Rap2a, Rcan3,
Ccdc18, Fgd4, Ralbp1, Polr3gl, Abcd1, Fbxo8, Iqce, Arrb2, Tpcn1, Sik1, Frmd8, Irag1, Gpr155, Appl2, Jmjd7, Crat, Dgkd, Ehhadh, Lrrc17, Bsn, Per1, Cutc, Prkag2, Dppa3, Bcas2,
Orc5, Madd, Fig4, Dalrd3, Sgsh, Tshz3, H2ac4, Fance, Rubcn, Gtpbp8, Lrrc20, Adck1, Dgkz, Supt3, Parp2, Ube2t, Hes6, Ppcs, Abl1, Timeless, Tigd2, Wdr91, Daglb, Prdm10, Nckipsd,
Mmut, Gpr62, Sfxn5, Sv2a, Cyp27a1, Sgsm2, Iffo1, Mtr, Ccdc125, Helq, Rp9, Pald1, Snx32, Nostrin, Zfand4, Hdgfl3, Ing4, Cyb5rl, Grk2, Cdt1, Top3a, Lonrf3, Srgap2, Parp1, Wdr13,
Ap4m1, Osbpl11, Krabd3, Dtl, Intu, Dock8, P2ry14, Ypel3, Fam117a, Nosip, Fam117b, Vps11, Fbxo21, Aldh9a1, Iqsec2, Acad11, Ift122, Sord, Rhov, Anks6, Ccdc28a, Mbd5, Arhgap4, Mvb12b, Fbxw4,
Zscan2, Inpp4a, Plekha2, Rab3d, Dok3, Prkag1, Ntpcr, Tmem59, Nr1d2, Serac1, Zkscan4, Ssh2, Pdxk, Eya4, Tbc1d2, Plin3, Twf2, Crot, Smpd1, Rtn4rl1, Cnnm3, Cyren, Uaca, Rcbtb1, Prrg2,
Flvcr1, Bltp3a, Rassf5, Rmdn1, Gnpda1, Adcy7, Ulk3, Fam53a, Nme7, Fam234b, Eef2k, Tmem9, Camk2g, Chst14, Fblim1, Pdk2, KIAA0930, Commd6, Clcc1, Harbi1, Ctdsp2, Slc25a27, Mob2, Trrap, Nisch,
Rbbp9, Per3, Pomk, Gtpbp2, Ncoa1, Cbr4, Ncoa4, Osgin1, Mex3b, Vps37b, Mfsd12, Wipf1, Dipk1b, Slc22a6, SLX1A, Spata2l, Pygl, Spsb4, Ppcdc, Gdpd3, Tektip1, Alms1, Prss16, Fmnl3, Armc2,
Cd28, Mok, Cbx7, Def8, Zbed3, Zfp277, Flcn, Tspan32, Cd84, Nhsl3, Gnb5, Cic, Tmem242, Skp2, N4bp2l1, Cep44, Slc15a4, Rlig1, Tdp2, Fam78a, Fzd2, Fes, Slc25a40, Tcta, Abca7,
Bin3, Rnf167, Khnyn, Lrrc9, B3gnt6, Kif3a, Polr3b, Hs1bp3, Recql4, Cyb5r1, Fancg, Man2a2, Tgfbr2, Tfdp2, Hmg20a, Pcyox1, Etfbkmt, Pigb, Ints6l, Zfp473, Gorasp1, Cd300lb, Mast3, Kdsr, Zfyve26,
Atmin, Nudt16, Ap2a2, Galnt9, Plcg2, Prpsap2, Ypel2, Tecpr1, Gcfc2, Sirt5, Usp48, Gin1, Trim37, Rnf169, Ppp6r2, Ttc38, Hlcs, Fbxl16, Bcl9l, Cpt1a, Trim14, Irag2, Usf2, Mettl9, Prxl2c,
Zfp367, Lmln, Rps6ka1, Pbx2, Nudt16l1, Ncoa3, Vsir, Zscan29, Letm2, Smarcal1, Rbl1, Ift140, Pik3r4, Sesn3, Fam193b, Ndst2, Zfp41, Cradd, Cbr3, Dhx34, Rsrp1, Calcoco1, Stard9, Stk11ip, Cmtm4,
Tmem94, Mblac2, Mylip, Vmac, Stoml1, Cped1, Plekhm1, Gpt2, Snx33, Dguok, Tep1, Armc9, Evi2b, Mfng, Prkra, Chek2, Sirt7, Castor2, Ormdl1, Trim47, Pik3cd, Zcchc24, Mmab, Dmac2l, Bhlhe41,
Mppe1, Bbs10, Poc1b, Fgd2, Oard1, Coq10a, Rbfa, Nbeal2, Rab27a, Arhgap25, Tmem64, Themis2, Retreg3, Bcdin3d, Dkk2, Dcaf4, Arid1b, Tmem19, Anxa9, Zc3h8, Rasgrp3, Phf20, Tmem18, Rab13, Pan2,
ZNF395, Ctdspl, Mxd4, Faap20, Tmed8, Suox, Slc66a1, Tmem86a, Maf, Hmox2, Vamp5, Mip, Taf8, Paox, Aldh4a1, Fam161a, Mpst, Nat8l, Cacfd1, Cd200r1, Lmo2, Nedd9, Rfwd3, Prps2, Impact,
Fam149b, Ikbip, Arhgef10l, Tmem51, Sdccag8, Zbtb4, Tef, Arhgap19, Shld1, Pcyt1b, Card9, Vps13c, Dhx32, Abhd8, Notch4, Comt, Zfp710, Slc38a9, Ints9, Mcph1, Tmem229b, Zer1, Zmym6, Il21r, Ehd4,
Paqr7, Sdr42e1, Dusp6, Camsap3, Plin2, Bbs2, Smarca2, Tnrc6b, Mgat1, Dnajb14, Bicdl1, Tmem250, Cnst, Scrn3, Map3k14, Gpsm3, Pag1, Susd3, Zfp385a, Depdc7, WASHC2C, Pcyt1a, Lbh, Thsd7a, E2f2,
Dusp18, Arhgef11, Ncbp2as2, Ccdc12, Soat1, H2ac25, Tuba1a, Hdac6, Fli1, Htr2b, Mknk1, Elmo2, Syngr3, Snx8, Chd1l, Ldlrap1, Nudt13, Tmem41a, Ndrg3, Ttc5, Grk6, Fut8, Irak1bp1, Sgpp1, Hectd3,
Depdc1b, Tmem276, Ppfibp2, Ilf2, Socs6, Tle2, Psrc1, Rubcnl, Slc25a38, Irf2, Brsk1, Smagp, Uqcc6, Zfp488, Ptpro, Wnt5a, Fam187b, Pde8b, Panx1, Tmem150b, Arhgap45, Dnmbp, Rttn, Ppp2r5c, Nlrx1,
Irf8, Zfp422, Adap2, Sack1f, Dchs1, Nmnat3, Cmas, Zfp219, Unc119, Numa1, Ypel4, Otulinl, Apbb1, Cnrip1, Srpk2, Kifc3, Oxa1l, Dyrk1b, Uvssa, Trim8, Sh3bp1, Wdr76, Fmo5, Clip2, Asb13,
Edaradd, Calhm2, Cbx2, Eif4ebp2, Cep95, Xpc, Tpbgl, Rhot2, Slc35h1, Kbtbd3, Tspan14, Sh3d19, Srbd1, Tmem87b, Slc35f5, Ttc12, Mrtfa, Rpain, C3ar1, Kif21b, Hmbs, Tsc22d3, Nhlrc3, Hmgcl, Tbc1d30,
Gmpr, Tctn3, Ttc7

Gene set: GSE179974 3 V 0 CARBOPLATIN MOUSE
Study: GSE179974
